# CSK knockdown 96h A375

Organism: Homo sapiens
Source: Enrichr library L1000 Kinase and GPCR Perturbations
Set type: genes differentially expressed after knockdown, knockout, mutation or overexpression of the named gene
Resource: https://clue.io/

Up-regulated or higher (300):
ABO, ADRB3, AFF2, AKT2, ALOXE3, ALX4, AMFR, AP4E1, AP4S1, ARHGEF15, ARID1A, ASMT, ASMTL-AS1, ATXN3, AURKB, AVPR1B, AXIN1, B9D1, BAIAP2L2, BCL2, BCL2L10, BIN3-IT1, BLMH, BMP8A, BOK,
BPNT1, BRF1, BTRC, BUB1, CACNA1G, CACNB1, CAMK4, CAPZA1, CASZ1, CC2D1A, CCDC82, CCDC9, CCNK, CCT5, CCT8L2, CDK13, CDK5R1, CHRND, CHST3, CLTCL1, CNR2, CNTLN, CORO7, CREBBP, CRYGC,
CST8, CUL4A, DALRD3, DCAF10, DCAKD, DDX28, DDX47, DDX51, DESI2, DFFA, DLGAP1, DMC1, DNAH3, DNAI2, DNAJB12, DOCK6, DOHH, DSCR4, DUX1, DYNC2H1, ECSIT, EEA1, EIF5B, EMC3, ERC1,
ERCC2, ERMAP, ETV3, EXTL3, EYA3, FAM182A, FBXO11, FETUB, FLJ11710, FLJ20712, FN3K, FOXD2, FOXP3, GART, GBX1, GDNF, GLP1R, GNG13, GP5, GPLD1, GPR31, GPRIN2, GTF2H3, H1-6, H3C6,
HES2, HGC6.3, HIF1A, HIF1AN, HNRNPU, HOOK2, HS3ST3B1, HS6ST1, HTR1A, HTR7, HYAL4, ICMT, ICOSLG, ID2B, IER3IP1, IGHG1, IKZF2, IL36G, INSL6, KCNA4, KCNAB3, KCNC3, KCNH4, KCNIP2, KCNQ3,
KIF5C, KLHL25, KLHL35, KRT38, KRT9, KSR1, LAMA2, LATS1, LDLR, LHX5, LINC00312, LOC100130331, LOC220077, LOC257152, LRCH3, LRRC3, LRRC42, LRRN2, LUZP4, MAGEB3, MAL, MAMLD1, MAP2K7, MAS1, MAU2,
MC5R, MCF2, MCF2L2, MCM3AP, ME2, MED18, MEF2D, MEG3, MFSD11, MGAT2, MGC2752, MKRN3, MRC2, MTRF1L, MYCT1, MYH14, MYOZ3, NAV3, NEU2, NEUROG3, NFKB2, NOL10, NOX3, NPFFR1, NR6A1,
NRG2, NSG1, OGDHL, OPA3, OPRD1, OPRK1, OR10C1, OR1D2, OR7A10, OR7A17, OR7A5, OSBPL10, OSBPL7, PCDHGA10, PCYT1A, PCYT1B, PDHX, PDPR, PDX1, PEX16, PKDREJ, PKNOX2, PLA2G3, PMFBP1, POLM,
POLR2A, POMT2, PPARA, PPARD, PPP5C, PRAMEF11, PRRC2A, PTCD2, PTDSS2, PTPN2, PURG, PVR, QSER1, QTMAN, RANBP1, RAPSN, RASGRF1, RBM39, REST, RHEB, RNASEL, RNGTT, ROS1, RPAIN, RPGR,
RPL32, RPL37, RPL7, RPS18, RPS19, RPS2, RPS6KB1, RUNX2, S1PR2, SCN7A, SDK2, SEMA4G, SESN1, SLC12A4, SLC12A6, SLC14A2, SLC15A1, SLC24A1, SLC25A16, SLC2A4, SLC30A5, SLC39A9, SLC43A1, SNTB1, SOCS1,
SPAG11A, SPART, SPTB, SRCAP, SSTR5, STAT3, STK10, SUPT5H, TBC1D22B, TCF20, TEDAR, TEX15, TFDP3, THPO, THRB, TIPRL, TLL2, TLX1, TNR, TNXB, TOP3A, TRAF2, TRIM25, TRIM62, TRMT2A,
TRPA1, TSR1, TTC22, TUB, UBXN7, ULBP1, UST, VAV3, VCPIP1, VPS54, VSX1, WNT3, WNT6, WRNIP1, ZBBX, ZIC4, ZNF205, ZNF234, ZNF282, ZNF324B, ZNF460, ZNF473, ZNF507, ZNF770, ZP2

Down-regulated or lower (300):
A4GNT, ABCC9, ACOT8, ACR, ACTB, ACTG1, ACTL6B, ADAM3A, ADGRE3, ADRA1A, AIMP1, AKAP11, AKAP3, AKAP5, ALK, AMOT, ANP32CP, AOC4P, ARNT2, ASIC1, ATP6AP2, AZGP1, BCAP29, BEND5, BMP3,
BRD7P3, BTBD8, BTF3P11, BUB1B, C5, CACNA1C, CACNG1, CADPS, CALM2, CBFA2T2, CCDC134, CCDC198, CCDC28B, CCDC33, CCDC86, CCHCR1, CD58, CDC20, CDH9, CDKL5, CELSR3, CENPS, CEP162, CERNA1, CFL1,
CHMP6, CLEC2B, CNOT4, CNOT8, COL19A1, COL6A2, CORT, CPA1, CPLX2, CPSF7, CREBZF, CRYBA1, CRYBA2, CRYGB, CRYZL1, CSK, CSTF2, CTNND1, DCLK2, DCX, DEFA4, DEGS1, DENND6B, DGKB, DLD,
DLGAP2, DNAJC22, DNAJC28, DNM1, DOK4, DUSP3, DZIP3, ELAC1, ELOA2, ENDOU, ENGASE, ENTREP2, EPB41L4A, EPHA5, EPOR, ERMP1, F2RL3, FABP2, FAM13C, FAM149A, FAM3A, FAM66D, FBXO41, FBXO42, FCN2,
FNDC11, FRS3, FSTL4, FUBP1, GABRQ, GCNT4, GEMIN8, GFOD2, GJA1, GK2, GLP2R, GNAS, GNAT2, GPR12, GPS2, GRIK3, GTF3C5, GUCY2F, H2AP, H2BC13, H3C12, HABP4, HERC3, HGH1, HTR1D,
HTRA2, IFNA1, IFNA14, IFNA2, IFNA21, IFNA4, IFNA6, IFNW1, IKBKB, IL21, IL25, ITGB1, KALRN, KCNH6, KCNJ6, KCNJ9, KCNV1, KHDRBS2, KIAA0319, KLF12, KRT17, KRT32, KRT35, KRT36, KRTAP5-9,
LAMB4, LARP7, LDHAL6B, LDHB, LILRA1, LIM2, LOC100093698, LOC100131298, LOC100272228, LOC284244, LOC441204, MAGEB4, MAGEC3, MAPK4, MAPRE3, MED16, MNX1, MPP2, MRPS14, MSH4, MUSK, MYCBP2, NDUFA9, NEUROD2, NIN,
NPPA, NPTX2, NPTXR, NR2E3, OR10H2, OR10J1, OR1E1, OR1F2P, OR2J2, OR2W1, OTUD7B, OXA1L, PCDHGB6, PCNA, PCSK6, PDE12, PDE3A, PDE6A, PDE6C, PDLIM4, PFN1, PGAM1, PHOX2B, PIGV, PLA2G4A,
PMS2P4, PNLIPRP1, POTEKP, POU3F3, PPBPP2, PPIEL, PPP1R3A, PRKN, PRMT2, PSMB10, PSMB6, PTPRN, PWP1, PYCR3, QPCTL, RAI1, RASAL2, RECQL5, REPS1, RFPL2, RGR, RGS11, RPL24, RPL39L, RPL7A,
RPL9, RPS24, RPS6, RPS6KA6, RXFP3, SCTR, SENP7, SETD4, SFI1, SLC16A5, SLC18A1, SLC19A4P, SLC22A2, SLC22A6, SLC35A3, SLC4A2, SMC1A, SMG7-AS1, SMTN, SNRNP200, SNX13, SORBS2, SP3P, SPACA1, SPATA1,
SPATA6L, SPIN2A, ST8SIA3, STEAP4, STX7, STXBP5L, STYXL1, SUOX, SYNJ1, TAPT1, TBC1D30, TBR1, TCP10L3, THAP11, TIAL1, TK1, TK2, TLX3, TMEM80, TMPRSS4, TNNI3, TNP2, TNPO3, TOM1L1, TRIM33,
TRIM48, TRPC5, TRPC7, TRPM1, TSBP1, TTLL5, TUBA1C, ULK4, UNC5C, USH2A, USP49, VPS16, XRCC6, YTHDC2, ZMIZ1, ZNF197, ZNF33B, ZNF41, ZNF440, ZNF550, ZNF671, ZNF688, ZNF81, ZNF839, ZZEF1
